Organism: Homo sapiens
Source: Enrichr library LINCS L1000 Chem Pert
Set type: genes differentially expressed after treatment with a drug or compound
Resource: https://clue.io/

Up-regulated or higher (112):
- ISG15 (ISG15 ubiquitin like modifier)
- CITED2 (Cbp/p300 interacting transactivator with ED-rich tail 2)
- ACSL3 (acyl-CoA synthetase long chain family member 3)
- CCPG1 (cell cycle progression 1)
- TOB1 (transducer of ERBB2, 1)
- ZMAT3 (zinc finger matrin-type 3)
- SLC25A4 (solute carrier family 25 member 4)
- CD9 (CD9 molecule)
- ATP1B1 (ATPase Na+/K+ transporting subunit beta 1)
- PLAAT3 (phospholipase A and acyltransferase 3)
- ATP6V1D (ATPase H+ transporting V1 subunit D)
- LAMP2 (lysosome associated membrane protein 2)
- ABCG1 (ATP binding cassette subfamily G member 1)
- CEMIP2 (cell migration inducing hyaluronidase 2)
- CTBP2 (C-terminal binding protein 2)
- TRPS1 (transcriptional repressor GATA binding 1)
- EIF5B (eukaryotic translation initiation factor 5B)
- LGMN (legumain)
- SAT1 (spermidine/spermine N1-acetyltransferase 1)
- H4C8 (H4 clustered histone 8)
- HSPA1A (heat shock protein family A (Hsp70) member 1A)
- STXBP1 (syntaxin binding protein 1)
- SQSTM1 (sequestosome 1)
- TXNIP (thioredoxin interacting protein)
- G6PD (glucose-6-phosphate dehydrogenase)
- ITGA6 (integrin subunit alpha 6)
- TKTL1 (transketolase like 1)
- GNS (glucosamine (N-acetyl)-6-sulfatase)
- HBP1 (HMG-box transcription factor 1)
- NEFH (neurofilament heavy chain)
- H2AC14 (H2A clustered histone 14)
- H3C10 (H3 clustered histone 10)
- H2BC4 (H2B clustered histone 4)
- ABCF3 (ATP binding cassette subfamily F member 3)
- WASHC4 (WASH complex subunit 4)
- TSPAN3 (tetraspanin 3)
- SLC16A6 (solute carrier family 16 member 6)
- H2AC25 (H2A clustered histone 25)
- H2BC5 (H2B clustered histone 5)
- OAT (ornithine aminotransferase)
- BNIP3L (BCL2 interacting protein 3 like)
- SCPEP1 (serine carboxypeptidase 1)
- HEXIM1 (HEXIM P-TEFb complex subunit 1)
- KIF2C (kinesin family member 2C)
- QPCT (glutaminyl-peptide cyclotransferase)
- TIMP2 (TIMP metallopeptidase inhibitor 2)
- BRD2 (bromodomain containing 2)
- NEU1 (neuraminidase 1)
- IFI6 (interferon alpha inducible protein 6)
- KDM4B (lysine demethylase 4B)
- STOM (stomatin)
- ALDOC (aldolase, fructose-bisphosphate C)
- LRP10 (LDL receptor related protein 10)
- AKAP8L (A-kinase anchoring protein 8 like)
- H2BC7 (H2B clustered histone 7)
- TRAPPC6A (trafficking protein particle complex subunit 6A)
- CD46 (CD46 molecule)
- MAP1LC3B (microtubule associated protein 1 light chain 3 beta)
- CAST (calpastatin)
- CYP1B1 (cytochrome P450 family 1 subfamily B member 1)
- RRAGD (Ras related GTP binding D)
- SLC12A2 (solute carrier family 12 member 2)
- OGA (O-GlcNAcase)
- TM7SF2 (transmembrane 7 superfamily member 2)
- TPD52 (tumor protein D52)
- H2AC6 (H2A clustered histone 6)
- H2BC12 (H2B clustered histone 12)
- H2BC21 (H2B clustered histone 21)
- ABCB6 (ATP binding cassette subfamily B member 6 (LAN blood group))
- RAB4A (RAB4A, member RAS oncogene family)
- SPINT2 (serine peptidase inhibitor, Kunitz type 2)
- NPEPL1 (aminopeptidase like 1)
- H2BC10 (H2B clustered histone 10)
- PLA2G15 (phospholipase A2 group XV)
- PLPP3 (phospholipid phosphatase 3)
- LPIN1 (lipin 1)
- ISG20 (interferon stimulated exonuclease gene 20)
- GDE1 (glycerophosphodiester phosphodiesterase 1)
- H2BC12L (H2B clustered histone 12 like)
- RSRP1 (arginine and serine rich protein 1)
- CCDC92 (coiled-coil domain containing 92)
- DUSP6 (dual specificity phosphatase 6)
- HECA (HECA ribonucleoprotein granule regulator)
- TSPYL5 (TSPY like 5)
- H2BC8 (H2B clustered histone 8)
- UBR5 (ubiquitin protein ligase E3 component n-recognin 5)
- SYNM (synemin)
- NQO1 (NAD(P)H quinone dehydrogenase 1)
- IGF1R (insulin like growth factor 1 receptor)
- LDOC1 (LDOC1 regulator of NFKB signaling)
- BTG1 (BTG anti-proliferation factor 1)
- ME1 (malic enzyme 1)
- ANKRD11 (ankyrin repeat domain 11)
- H1-2 (H1.2 linker histone, cluster member)
- RRAGC (Ras related GTP binding C)
- TMBIM6 (transmembrane BAX inhibitor motif containing 6)
- MFAP3L (microfibril associated protein 3 like)
- H2BC9 (H2B clustered histone 9)
- CCDC85B (coiled-coil domain containing 85B)
- NPL (N-acetylneuraminate pyruvate lyase)
- GABARAPL1 (GABA type A receptor associated protein like 1)
- CTSL (cathepsin L)
- GALC (galactosylceramidase)
- DMXL2 (Dmx like 2)
- FABP4 (fatty acid binding protein 4)
- CALM1 (calmodulin 1)
- H2BC6 (H2B clustered histone 6)
- GRN (granulin precursor)
- H2AC8 (H2A clustered histone 8)
- DNAJB2 (DnaJ heat shock protein family (Hsp40) member B2)
- KDM3A (lysine demethylase 3A)
- SLC1A1 (solute carrier family 1 member 1)

Down-regulated or lower (149):
- ABAT (4-aminobutyrate aminotransferase)
- ABCC6 (ATP binding cassette subfamily C member 6)
- AFP (alpha fetoprotein)
- AGT (angiotensinogen)
- AHSG (alpha 2-HS glycoprotein)
- AIMP1 (aminoacyl tRNA synthetase complex interacting multifunctional protein 1)
- ALB (albumin)
- ALOX5 (arachidonate 5-lipoxygenase)
- AMBP (alpha-1-microglobulin/bikunin precursor)
- ANP32A (acidic nuclear phosphoprotein 32 family member A)
- ANP32E (acidic nuclear phosphoprotein 32 family member E)
- APOA2 (apolipoprotein A2)
- APOB (apolipoprotein B)
- ARHGDIB (Rho GDP dissociation inhibitor beta)
- ASPN (asporin)
- AUTS2 (activator of transcription and developmental regulator AUTS2)
- BDH1 (3-hydroxybutyrate dehydrogenase 1)
- BHLHE40 (basic helix-loop-helix family member e40)
- C5 (complement C5)
- CA12 (carbonic anhydrase 12)
- CALB1 (calbindin 1)
- CAMK2N1 (calcium/calmodulin dependent protein kinase II inhibitor 1)
- CCNA2 (cyclin A2)
- CDC25A (cell division cycle 25A)
- CDC6 (cell division cycle 6)
- CDH2 (cadherin 2)
- CEACAM6 (CEA cell adhesion molecule 6)
- CFI (complement factor I)
- CFLAR (CASP8 and FADD like apoptosis regulator)
- COL1A1 (collagen type I alpha 1 chain)
- COL1A2 (collagen type I alpha 2 chain)
- COL5A1 (collagen type V alpha 1 chain)
- COL6A2 (collagen type VI alpha 2 chain)
- CP (ceruloplasmin)
- CXCL14 (C-X-C motif chemokine ligand 14)
- CYP1A2 (cytochrome P450 family 1 subfamily A member 2)
- DCK (deoxycytidine kinase)
- DEFB1 (defensin beta 1)
- DPYSL2 (dihydropyrimidinase like 2)
- DSG3 (desmoglein 3)
- DUT (deoxyuridine triphosphatase)
- ENC1 (ectodermal-neural cortex 1)
- EREG (epiregulin)
- ETS2 (ETS proto-oncogene 2, transcription factor)
- FABP1 (fatty acid binding protein 1)
- FABP5 (fatty acid binding protein 5)
- FABP6 (fatty acid binding protein 6)
- FGFR3 (fibroblast growth factor receptor 3)
- FHL2 (four and a half LIM domains 2)
- FOLR1 (folate receptor alpha)
- GBP1 (guanylate binding protein 1)
- GINS1 (GINS complex subunit 1)
- GPR171 (G protein-coupled receptor 171)
- GPX3 (glutathione peroxidase 3)
- GUCY1A1 (guanylate cyclase 1 soluble subunit alpha 1)
- GUCY1B1 (guanylate cyclase 1 soluble subunit beta 1)
- HBB (hemoglobin subunit beta)
- HSD17B6 (hydroxysteroid 17-beta dehydrogenase 6)
- HSPB1 (heat shock protein family B (small) member 1)
- ID1 (inhibitor of DNA binding 1)
- IFI16 (interferon gamma inducible protein 16)
- IFRD2 (interferon related developmental regulator 2)
- IGFBP1 (insulin like growth factor binding protein 1)
- IL1RN (interleukin 1 receptor antagonist)
- INAVA (innate immunity activator)
- INHBE (inhibin subunit beta E)
- ITIH2 (inter-alpha-trypsin inhibitor heavy chain 2)
- KDELR2 (KDEL endoplasmic reticulum protein retention receptor 2)
- KRT13 (keratin 13)
- KRT17 (keratin 17)
- LMNB1 (lamin B1)
- LOC100505650
- LOX (lysyl oxidase)
- LTF (lactotransferrin)
- MAD2L1 (mitotic arrest deficient 2 like 1)
- MAK16 (MAK16 homolog)
- MAPK13 (mitogen-activated protein kinase 13)
- MBL2 (mannose binding lectin 2)
- MCM3 (minichromosome maintenance complex component 3)
- MCM4 (minichromosome maintenance complex component 4)
- MCM5 (minichromosome maintenance complex component 5)
- MEIS2 (Meis homeobox 2)
- MPZL2 (myelin protein zero like 2)
- MSLN (mesothelin)
- MT1M (metallothionein 1M)
- MUC16 (mucin 16, cell surface associated)
- MXRA5 (matrix remodeling associated 5)
- MYB (MYB proto-oncogene, transcription factor)
- MYBL2 (MYB proto-oncogene like 2)
- MYLK (myosin light chain kinase)
- MYO10 (myosin X)
- NETO2 (neuropilin and tolloid like 2)
- NME1 (NME/NM23 nucleoside diphosphate kinase 1)
- NREP (neuronal regeneration related protein)
- NT5DC2 (5'-nucleotidase domain containing 2)
- OLFM4 (olfactomedin 4)
- PAH (phenylalanine hydroxylase)
- PAIP1 (poly(A) binding protein interacting protein 1)
- PARP2 (poly(ADP-ribose) polymerase 2)
- PCLAF (PCNA clamp associated factor)
- PCOLCE (procollagen C-endopeptidase enhancer)
- PCP4 (Purkinje cell protein 4)
- PDGFA (platelet derived growth factor subunit A)
- PFAS (phosphoribosylformylglycinamidine synthase)
- PLAC8 (placenta associated 8)
- PSD3 (pleckstrin and Sec7 domain containing 3)
- PYCR1 (pyrroline-5-carboxylate reductase 1)
- RAD51 (RAD51 recombinase)
- RAP1GAP (RAP1 GTPase activating protein)
- RARRES2 (retinoic acid receptor responder 2)
- RBP1 (retinol binding protein 1)
- RNF128 (ring finger protein 128)
- RRM1 (ribonucleotide reductase catalytic subunit M1)
- RUBCNL (rubicon like autophagy enhancer)
- S100A2 (S100 calcium binding protein A2)
- S100A4 (S100 calcium binding protein A4)
- S100A6 (S100 calcium binding protein A6)
- SERPINA1 (serpin family A member 1)
- SERPINA6 (serpin family A member 6)
- SERPINA7 (serpin family A member 7)
- SERPINB3 (serpin family B member 3)
- SERPINE1 (serpin family E member 1)
- SKP2 (S-phase kinase associated protein 2)
- SLC39A14 (solute carrier family 39 member 14)
- SLC3A1 (solute carrier family 3 member 1)
- SLPI (secretory leukocyte peptidase inhibitor)
- SORBS2 (sorbin and SH3 domain containing 2)
- SORBS3 (sorbin and SH3 domain containing 3)
- SPARC (secreted protein acidic and cysteine rich)
- SPP1 (secreted phosphoprotein 1)
- SUB1 (SUB1 regulator of transcription)
- TCF4 (transcription factor 4)
- TF (transferrin)
- TFPI2 (tissue factor pathway inhibitor 2)
- TM4SF1 (transmembrane 4 L six family member 1)
- TMEM109 (transmembrane protein 109)
- TNS3 (tensin 3)
- TOP2A (DNA topoisomerase II alpha)
- TPGS2 (tubulin polyglutamylase complex subunit 2)
- TPM1 (tropomyosin 1)
- TSPAN6 (tetraspanin 6)
- TUBB (tubulin beta class I)
- TYMS (thymidylate synthetase)
- UBE2C (ubiquitin conjugating enzyme E2 C)
- VAV3 (vav guanine nucleotide exchange factor 3)
- WEE1 (WEE1 G2 checkpoint kinase)
- WT1 (WT1 transcription factor)
- ZBED2 (zinc finger BED-type containing 2)
- ZWINT (ZW10 interacting kinetochore protein)

Set: LJP005 HEPG2 24H-XMD16-144-10
